GAS6-HS578T
Homo sapiens, Enrichr library LINCS L1000 Ligand Perturbations

Set type: genes differentially expressed after treatment with a ligand
Resource: https://clue.io/

Up-regulated or higher (159):
PMP22, KDM5D, AKT1, CTBP2, MAN1A2, DHTKD1, FBP1, HLA-DRA, UTP14A, BLTP2, CRIP1, TMEM87A, DNAJB6, TCN1, ZNF586, EMP3, MGP, CRIP2, MAFF, TCF4, ANXA6, TTN, CD9, PAN2, SUV39H1,
KLHL41, DKK1, TMEM158, MCOLN1, CCND1, HOPX, ICMT, STAG2, CPVL, NOTCH2, GUCY1A1, ING3, TPSAB1, NUP85, H2BC8, TM9SF3, FKBP2, TRIM28, STC1, PLAU, AEBP1, REG3A, HSD11B1, MARCO, PDLIM3,
ETV1, SORD, FILIP1L, MARCHF3, SMPDL3A, ID1, PLXNC1, GATA2, MAP3K5, KLHDC2, IGHM, NUCB1, GALNT3, MZB1, RBPMS, H2BC5, DAPK1, MAP7, TMOD1, NBL1, RAD23B, NPY1R, RPS26, RXRA, MARCHF8,
CEP57, WFS1, CCL2, DES, ZCCHC24, MMP11, ZNF185, GALNT2, JMJD1C, CD163, IGFBP7, FKBP11, ADRB2, NANS, TPSB2, SLC24A3, U2AF1, CPA3, OLFM4, TPD52L2, PWP1, IER2, HLA-DQB1, IRAG2, RRBP1,
CTSB, SPP1, CCL18, ATP1B1, SLC39A8, TACC3, UBE2I, ZNF331, UBE2S, KANK2, MAGEB2, TPPP3, GRAMD4, SLC47A1, ST6GALNAC2, CST6, TACSTD2, QKI, PRMT1, TXNIP, FSD1, SATB1, PSAP, GANAB, SPINK2,
COQ8A, NFKB2, FMO3, POR, ACP5, CD14, H1-2, TNKS2, CRHBP, CLU, RAB15, ANXA10, EPHB6, NR4A2, RNF113A, NPTX2, JUNB, ATP10D, ALCAM, ANKRD10, IDH2, WNT5A, PIH1D1, GSTZ1, GLUD1,
DLK1, CHST11, NOTCH1, FOS, OGDH, ISLR, HLA-DRB1, CYP3A5, S100A8

Down-regulated or lower (162):
A2M, ACLY, AGRN, AKR1B10, AKR1C1, AKR1C2, ALDH5A1, AMPD3, ANXA1, AOC1, APOD, ARID5B, B3GALNT1, BEX1, BPIFA1, BTG3, C6orf62, CA12, CALB1, CANX, CAV1, CAV2, CBX1, CCL20, CCNB1,
CD24, CD36, CDC42, CDC42SE1, CEACAM1, CEP15, CETN3, CNN3, COCH, COL1A1, COL8A2, CPE, CRABP1, CTNNB1, CTSZ, CX3CR1, CXCL13, CXCL14, DFFA, DNM1L, DNMT3A, DST, EIF1AX, EIF1B, EIF2S3,
ENDOD1, ENO1, EPAS1, ERBB4, FABP5, FKBP1B, FKBP9, FOLR1, FTO, G0S2, GGH, GMNN, GPATCH8, GPC3, GPRC5B, GRAMD2B, GRB7, HIGD1A, HILPDA, HSD11B2, IFI44L, IFITM1, IFNGR1, IGF1, IGHD,
IGKV1-5, IL17RB, ISG15, ITGB1BP1, ITM2A, IVNS1ABP, KCTD12, KDELR2, KLK11, KPNB1, KRT14, LAMP3, LAMP5, LRRN3, LTBP1, MARCKS, MBNL2, MDK, MINDY1, MINK1, MMD, MPZL1, MRPL13, MTSS1, MYC,
NEDD9, NEFH, NETO2, NPEPPS, NSG1, NUP210, OPTN, PADI2, PDZD2, PEG10, PFN2, PIEZO2, PIP, POLR2I, POSTN, PRKDC, PRR15L, PTP4A1, RAI14, RALA, RALB, RDX, RELN, RFTN1, RIPOR2,
RNASET2, ROBO1, RORA, SCG5, SCNN1A, SELENOP, SFN, SGCE, SHC1, SKP1, SLC16A1, SLC35G2, SPINK1, SPR, SQLE, STC2, SULT1C2, SYBU, TES, TFRC, TLCD3A, TM4SF1, TOMM20, TRIB3, TRIM22,
TSPAN7, TUBB2A, TUBB2B, VEGFA, VGLL4, WT1, WTAP, XAF1, YWHAE, ZFAND5, ZFP36L1, ZNF195
